Organism: Homo sapiens
Source: Enrichr library L1000 Kinase and GPCR Perturbations
Set type: genes differentially expressed after knockdown, knockout, mutation or overexpression of the named gene
Resource: https://clue.io/

Up-regulated or higher (300):
A4GNT, ABCC9, ABO, ACKR5, ACTG2, ADAM8, ADAMTS12, ADD2, AIPL1, AKIRIN2-AS1, ANGPT2, ANKMY1, ANKRD53, AP1B1, APLP1, AQR, ARL6IP4, B3GNT3, B4GALT1, BCCIP, BTBD18, BTRC, BUB1B, BZW1, C8orf44,
CAB39, CACNA2D1, CAMSAP2, CCN2, CDC16, CEBPD, CELF1, CFDP1, CHAT, CHRNA1, CIAO3, CIRSR, CMKLR1, CMKLR2, CNGB1, CPNE1, CSK, CUL3, CUL4B, CXXC4, CYSLTR1, DBF4B, DCAF13, DCUN1D2, DDX27,
DDX60, DENND2D, DHX16, DIP2A, DLG5, DLGAP1, DOCK3, DOCK6, DR1, DRICH1, DSCC1, DSG1, DUSP11, EBLN2, ECM1, EHF, EIF3M, ELP6, EPB41L4A, EPB41L5, EPS8L3, ERG, ETV6, EXOC7, FAM106A,
FAM163A, FAM215A, FAM224A, FBXW10B, FEZ2, FGF1, FGF16, FGF5, FICD, FOXH1, FRAT1, FRMD4B, FUBP1, GABPA, GABRA4, GAS8-AS1, GCC1, GCN1, GFOD1, GFRA4, GLI2, GLUD2, GNAT2, GPR75, GRIN2B,
GRM6, H2BC11, H2BC9, HCG4B, HNF1A, HS6ST1, HSF2BP, HSPA4, HTRA2, HYDIN, IER5, IFNA4, IFNW1, IFT57, IGSF9B, IL9R, INTS3, ITFG2, ITIH3, KCNA5, KCNB2, KCNK2, KIAA1654, KIT, KLF17P1,
KLHL18, KLKB1, KRT32, L3MBTL1, LATS1, LGALS8, LIMD1, LIMK2, LMAN2, LOC100130741, LOC100507630, LOC202181, LRRN2, LYPD1, MAGEB1, MAML3, MAMLD1, MAP1B, MAPK13, MASP2, MBTD1, MECOM, MECP2, MEGF8, MGAT3,
MGC2889, MID2, MMP13, MMP15, MMP24, MOSPD2, MRPS10, MRPS12, MTERF3, MTRR, MTSS2, MYC, MYT1, NACAD, NAP1L4, NECTIN1, NF1, NFATC4, NOL3, NOP16, NOTCH2NLA, NTF3, NTNG1, OAS2, OBI1,
OCLM, OGFRL1, OR6A2, PCDH7, PCDHGA8, PCDHGB5, PDCD11, PDCD6, PDX1, PFDN4, PHF20L1, PIK3CA, PKNOX1, PLAAT2, POFUT2, POLR1G, POU5F1P4, PPM1E, PPP1R13B, PRKCE, PROCR, PRPF6, PRR14L, PSMA7, PSMB7,
PTGS2, PTPN14, PTPRF, RAB38, RAD52, RAPGEF1, RASAL2, RBM22, RFPL1S, RGS12, RNF10, RREB1, RRH, RRN3P1, RRP7A, RSL24D1, SAG, SAP30BP, SCN8A, SFSWAP, SH2D3C, SHC1, SIM1, SIX6, SLC16A8,
SLC18A3, SLC24A1, SLC66A3, SLIRP, SLIT3, SLTM, SMARCAL1, SMU1, SNRK, SP4, SPAG11B, SPIDR, SPIN2A, SRSF10, STEEP1, SUPT3H, SUZ12P1, TAF1A, TAF1C, TAF7, TAF9B, TAS2R1, TAS2R3, TBC1D8B, TERF2,
TERT, TGFB3, TGIF2, THNSL2, THRB, TIAM2, TM4SF5, TMEM208, TMEM238L, TPP2, TRAF5, TRAP1, TRAPPC10, TRAPPC12, TREX2, TRIB1, TRIB3, TRIM13, TRIM15, TRIP11, TRPV5, TSPY1, TTLL4, UBE2H, UFL1,
UPK1A, URB1, USP27X, VAV2, VEZT, WARS2, WNT3, WRNIP1, WSCD2, YIPF4, ZBTB44, ZC3H15, ZDHHC17, ZFP2, ZFYVE9, ZKSCAN8, ZNF12, ZNF195, ZNF204P, ZNF221, ZNF222, ZNF224, ZNF576, ZNF652, ZNF79

Down-regulated or lower (300):
TFG BFSP1 POMZP3 RPS12 DNAJC16 ZNF197 LIPE SLC14A2 RPL6 ACE2 GDI2 SAGE1 ST3GAL4 PGAP6 LILRA6 POLR2H VPS33B EEF1G REEP4 RTRAF SH3GL1 PDGFB RBL1 TEX10 STRA6
RPL15 PPP1R12A UTP20 IGHMBP2 BBS4 FKBP3 P2RY13 SCARB2 WWOX SNRPA1 RPS4X RPL13A OAT GRAP2 NDC1 ERC2-IT1 HILPDA SLC39A1 TMEM248 NNMT SLC9D1 CDK10 CD81 SLC12A5 TRPM8
KRT38 C2CD5 AAMDC DUSP22 BUD31 KIR3DX1 ATP1B3 PRMT5 MRPS14 YEATS2 RPL7A DLD CSN3 SHMT1 MFAP3 CHRM4 CDK4 GCNT2 STRAP MPZL1 PAK1 PLA2G15 GLT8D1 PRKAA2 HLA-DRB6
PYGL TMEM140 SPAG7 PYGB FBXO7 CNTLN DNASE1L1 DHRS12 CYP20A1 RPLP0 PTGIS LOC51145 CDKL1 FLT3LG LAPTM5 PLSCR4 ALPI KCNN1 KCNC1 DPH2 AURKC PIGC AZI2 ADPRH RPS10
PROS1 CDKL5 SIRPB1 TRMO EFHD2 OXA1L CHEK1 FOLH1B HDAC1 HS2ST1 TYRO3 BAG1 LLPH HS3ST3B1 MUSK NMRK2 JADE2 SGCB DNAJB12 SLC35E2A CCSER2 NFE2L1 AKR1C2 CDC25A LARGE1
CD160 M6PR RPL9 ANKRD40 HOXC10 REEP2 PSMG2 TBX4 ABHD3 AKR1C3 TMEM94 HPN CLN6 NUDT1 LGMN RPS3A RGS11 IL4 POT1 CTNNA3 TIAM1 SUCLG2 PCYOX1 CCT4 BTNL8
SLC39A9 LARS2 RPL34 RPL31 NDUFA9 IPO7 RPA2 ENTREP3 MRPL49 NPLOC4 BEAN1 KRTAP5-9 CSRP1 HIRIP3 GCGR DLGAP2 COX8A NEK4 ERO1A TNFSF8 PAX9 INTS14 CATSPERG LILRA5 IRX4
CRHR2 RPS18 H2BC13 ISCA1 MAPK1IP1L SPX PAAF1 BAD MRFAP1L1 MEN1 DNM1L PLOD3 PLOD1 NKX6-1 RUNX2 CDX2 HADHA TAAR3P SFI1 SYNGR4 DDB1 TMEM14A AP3B2 UTF1 OGG1
FNDC8 CAPN10 URM1 RPS8 ACTL6B PVR SLC6A13 ONECUT2 ZCCHC10 CMPK1 SERPINA3 CD3E CHRNB1 VLDLR MGAT4A SERPINH1 PEX5 NR2F2 BBIP1 ALKBH4 PPY2P APOD MAP1LC3C BCAP29 GRPEL1
SUZ12 LPO RBM48 ASCC2 MPRIP VDAC3 SELENOT MAS1 WDFY3 CAMK2B ASCC1 NMT2 EIF2AK1 ADAMTS2 ANP32B FLOT1 HTR7P1 DDX46 GLE1 CEP55 TNXB RCHY1 WNT11 PPIA MAPKAP1
UIMC1 ABHD10 APOL6 CEBPA RNF31 GSTM4 PRPS1L1 KDM4B KIF17 RPL21 MXRA7 RNF2 LTBP2 PKMYT1 ORC5 SSTR1 EEF1A1 CLEC3B GDE1 MCM10 MTMR3 NUCB2 PGM1 TMCO1 CYP2B7P
TAPBP UNC13B RPSA ABCB9 GALNT10 DOC2A RPS6 E2F8 SLC2A8 CTSL ABCB1 LY86 POU3F1 PPP1CC DCTN2 TPI1 RPL12 PAIP2B PHF7 RPL30 MRPL48 RPL27 ABCE1 RGS14 EGFL7

Gene list: STRADB knockdown 96h A375
